Organism: Mus musculus
Source: Enrichr library Disease Perturbations from GEO
Set type: genes differentially expressed in disease samples or models against controls
Resource: http://www.ncbi.nlm.nih.gov/geo/

Up-regulated or higher (374):
Copb2, Hspb2, Tmem230, Twf2, Ythdf1, Get3, Wbp1, Psmc2, Mlf2, Amy1, Aplp2, Tnni1, Fto, Nrap, Gapdh, Tubb5, Dlst, Srp68, Myl12b, Ckm, Nomo1, Pkig, Amd2, H19, Hap1,
Tnnt3, Ndufa11, Lmna, Ppp6c, Cox8b, Snu13, Psmb5, Cycs, BC004004, Uqcr11, Stom, Psmb7, Tle5, Immt, Ppp1r18, Psmd7, Atp6v0e2, Rps6, Ctsd, Aldh1a1, Igf2bp2, Amot, Hsd17b10, Arl1, Des,
Rbm3, Ly6c1, Bsg, C2cd2, Rpl10a, Uqcr10, Igf2, Gltp, Ccng1, Pcbp2, Cst3, Maea, Rpl8, Padi2, Pdlim3, Arl6ip5, Hbb-b1, Ndufv1, Eef2, Gstm1, Eif4a2, Cox7b, Tpm2, Smpd1, Coq10a,
Tuba1c, Josd2, Mylpf, Hadhb, Rpl7a, Etfa, Dffa, Kcnj11, Aamdc, Slc30a3, Hspa8, Rbfox2, Rpl37a, Lims1, Timm17b, Mdh2, Mrpl4, Tbc1d10a, Rad23a, Psmd1, Cd24a, Tspan7, Mgat1, Myl2, 1110004F10Rik,
Ifi27, Ptp4a3, Sprr2e, Nudcd3, Gpc1, Akirin2, Anxa6, Agpat1, Agl, Rnf11, Hcfc1r1, Psmb3, Eno1b, Eef1a2, Nrdc, Pfkm, Cacng1, Phyh, Epn1, Aamp, Cox7a1, Unc119b, Gpi1, Cox7a2, Ubap1,
Map1lc3a, Anxa11, Atl2, Pdlim1, Slc2a4, LOC674800, Pgam2, Atp5po, Bin1, Rab5a, Ubr4, Zfand6, Coa3, Msrb1, Pdhb, Mrpl16, Cdc42, Myoz1, Napa, Inpp4a, Csf1r-ps, Wbp2, Trpc4ap, Ndufb7, Drg1,
Sprr2i, Eif2b4, Myod1, Cul2, Fkbp4, Cog6, Schip1, Nutf2, Rnasek, Fhl1, Ybx3, Atp5f1a, Rps11, Csn1s1, Rcan1, Capn1, Mybph, Kpna1, Ptms, 2310061I04Rik, Brk1, Grina, Atf4, Csnk1g2, Yipf3,
Znhit1, Ogdh, Mrpl30, Tuba4a, Rabac1, Ppp3r1, Tuba1b, Slc9a1, Gosr1, Mstn, Ywhag, Ppp2r1a, Fscn1, Snrpd2, Glul, Psma6, Nfe2l1, Myf6, Prdx6b, Abcf1, Plk3, Ndufv2, Herpud1, Actc1, Ankrd2,
Dynll2, Slmap, Arhgdia, Itm2a, Pdcd2l, Tmem70, Rps5, Banf1, Dctn1, Mapk12, Pygm, Igkv6-23, Rere, Bag3, Scx, Hspb8, Gabarap, Csrp3, Atp2a2, BC094435, Mrpl43, Zmiz2, Abhd16a, Rpl7, Mgst3,
Wfs1, Becn1, Kif1b, Septin7, Tff1, Ca3, Glrx3, Ubc, Hbb-b2, Psma3, Mapkapk2, Polr2f, Cystm1, Ube2l3, Egln2, Spats2, Sprr1b, Uqcrc2, Uqcrb, Csnk1a1, Tpi1, Hint1, Nucleolin, Paip2, Atp5mj,
Ndufa2, Ndufa3, Cox5b, Rbm38, Bckdhb, Rnf167, Fastk, Xpr1, Dusp1, Ubap2, Csn2, Prmt1, Atp6v1g1, Sf3a2, Idh3g, Wsb2, Prkaca, Pigr, Acads, Or13j1, Snta1, Fabp3, Dpf2, Ssr3, Ndufb9,
Psmd3, Mfge8, Bckdk, Phka1, Timm17a, Ppp1cb, Eprs1, Zfp94, Cdc37, Rtn2, Tmem129, Serpinb6a, Ilrun, Hba-a1, Htra2, Col1a1, Rpsa-ps10, Mrps34, Vdac3, Sgta, Sgcg, Zc3h3, Ybx1, Timm23, Inpp5a,
Cd81, Akt1s1, Mcrip1, Sgk1, Nrbp1, Sqstm1, Atp6v1e1, Myl3, Bnip3, Zfp106, Snrpe, Limk1, Rsl24d1, Clip1, Sstr4, Elavl1, Cops6, Gpx4, Hrc, Sar1b, Usp19, Mlf1, Park7, Slc25a11, Ubb,
Acadl, Ckmt2, Myh7, Myh1, Gm10845, Hsph1, Fahd1, Xirp1, Tnnc1, Gm11353, Drap1, Gng5, Rpp25l, Micos10, Retreg1, Sdhd, Samm50, Ube2g1, Nr4a1, Trp53inp2, Eef1a1, Taf9-ps, Lgals1, Ftl1-ps2, Eno3,
Zfand5, Psmc1, Pnpla2, Mtss2, Srpra, Casq1, Phb1, Bud31, Fth1, U90926, Tufm, Rap1gap, Skp1, B2m, Tspo2, S100a14, Inppl1, Gm7367, Myom2, Rraga, Stbd1, Hgs, Syngr2, Rela

Down-regulated or lower (226):
Abcb4, Acadm, Aco2, Acta1, Actg1, Actn3, Acyp1, Acyp2, Adipoq, Adss1, Ahnak, Aimp1, Akr1a1, Akr1b1, Anapc5, Ank1, Ankrd28, Anxa2, Apoe, Atp1b3, Atp2a1, Atp5f1c, Atp5f1e, Atp5mk, Atp5pf,
Bcl6, Brox, Bzw2, Calm1, Cbfb, Ccdc50, Ccdc6, Cd59a, Cd74, Ces1d, Cfd, Chchd10, Chchd3, Cisd1, Cops3, Cops8, Coq9, Cox17, Cox6a2, Cox7c, Cpt2, Crip1, Csde1, Ctnnb1, Dbi,
Dcn, Dmpk, Dnaaf10, Dynll1, Egln1, Eif1, Eif2s3x, Eif4g3, Entpd4, Erdr1x, Fdft1, Flot1, Fmod, Fyttd1, Gatd3a, Gdi1, Glycam1, Gm12693, GM19286, GM19558, Gm6570, Gnai2, Gnas, Gpam, Gpx3,
Gsk3a, Gsn, Gstp1, Gys1, H1f2, H2-Aa, H2-Q7, H2bc4, Hikeshi, Hmgcl, Hspd1, Htatsf1, Htra1, Dap, Idh3a, Igfbp6, Ighm, Itm2b, Itsn1, Jtb, Jund, Kansl2, Kif1c, Klf9, Lamp1,
Laptm4a, Larp1, Lats2, Ldb3, Ldha, Lpin1, Lsm14b, Ltbp4, Lyz2, Maf1, Map1lc3b, Mbd3, Pfn2, Mrpl18, Mt3, Psap, Myadm, Myh4, Myl1, Naxe, Ncbp2as2, Ndufa5, Ndufab1, Ndufb2, Ndufb5,
Ndufb8, Ndufc1, Ndufs1, Ndufs3, Ndufs5, Nek7, Nipsnap2, Nrep, Nudt3, Oxct1, Pcbp1, Pcnp, Pde4dip, Pdha1, Pgm2, Plekhb2, Ppia, Ppp3ca, Pptc7, Prdx1, Ptp4a2, Pus1, Pvalb, Rab12, Rab5if,
Rac1, Rack1, Ran, Reep1, Rhoq, Rnf10, Rnf141, Rpl13, Rpl22l1, Rpl23a, Rpl28, Rpl34, Rpl36, Rpl37, Rpl41, Rpl5, Rplp1, Rps16-ps2, Rps17, Rps2, Rps23, Rps24, Rps26, Rps3, Rps3a1,
Rps7, Rsrp1, Ryr1, S100a6, Saraf, Sdhc, Selenof, Selenot, Sem1, Serping1, Sh3bgr, Sh3bp1, Smad4, Smdt1, Smpdl3a, Smyd2, Snapin, Snrpb, Socs2, Sod1, Spop, Srsf2, Srsf6, Strn3, Sucla2,
Suclg1, Sumo1, Surf4, Svil, Tab2, Tcea3, Me1, Tef, Timm13, Timp3, Tmem109, Tmem119, Tmod3, Tmsb4x, Tnnc2, Tpt1, Tradd, Txn1, Txndc5, Ube2b, Ube2r2, Ulk2, Uqcc1, Uqcrc1, Vcp,
Wbp1l

Set: nemaline myopathy DOID-3191 mouse GSE3384 sample 972
Study: GSE3384
